Tomivosertib_NCI-H2030
Homo sapiens, Harmonizome dataset Tahoe Therapeutics Tahoe 100M Perturbation Atlas

Tomivosertib perturbation in NCI-H2030 cell line (Tahoe Therapeutics)

Set type: drug perturbation
Association: gene-drug perturbation associations by differential expression of gene following drug perturbation
Measurement: gene expression by RNA-seq

Increased expression (100):
MT2A IGFBP3 PITPNC1 SAMD4A ANKRD11 ARIH1 SMOC1 HLA-A EIF1 GBE1 FLNB HLA-B ERO1A FMNL2 CXCL8 ZSWIM6 WAC PYGL RPL37A ARHGAP26 DOCK4 RAB7A NFAT5 NDRG1 EGFR
AGAP1 FAM107B GOLGB1 HLA-E HIVEP2 AKAP12 BIRC6 SH3KBP1 SIPA1L1 PHLDB2 MYO1E THSD4 GRB10 RPS6 LOC102724023 ABL2 RPS8 PTPRJ ZEB1 ATXN1 SHANK2 IER3 MT1F ANGPTL4 CDCP1
RABGEF1 EPAS1 IL6 ZC3HAV1 MAP4K4 CTBP2 SVIL GOLGA4 TRIO PPP1R15A DOCK5 CCL5 LRRFIP1 HERC4 TANC2 ABTB2 CYTH1 KCNMA1 CD44 SPOCK1 INHBA INTS6 FOS ZFAND3 MED13
BZW1 USP36 PLOD2 LAMC2 DDIT4 ATF4 KIF13A RPL31 PMEPA1 SOD2 MACF1 NUMB SERPINE2 FNDC3B ROBO2 TAF15 DHRS7 TIMP1 NF1 COPA MCL1 SBF2 SLC39A14 HIBADH DHRSX

Decreased expression (100):
- HSP90AA1 (heat shock protein 90 alpha family class A member 1)
- FTL (ferritin light chain)
- GAPDH (glyceraldehyde-3-phosphate dehydrogenase)
- PABPC1 (poly(A) binding protein cytoplasmic 1)
- TMSB10 (thymosin beta 10)
- TXNRD1 (thioredoxin reductase 1)
- PM20D1 (peptidase M20 domain containing 1)
- TFPI2 (tissue factor pathway inhibitor 2)
- HSP90B1 (heat shock protein 90 beta family member 1)
- PTMA (prothymosin alpha)
- FGB (fibrinogen beta chain)
- GRAMD1B (GRAM domain containing 1B)
- NQO1 (NAD(P)H quinone dehydrogenase 1)
- RTN4 (reticulon 4)
- RPL19 (ribosomal protein L19)
- LANCL1 (LanC like glutathione S-transferase 1)
- HSPA5 (heat shock protein family A (Hsp70) member 5)
- TM4SF1 (transmembrane 4 L six family member 1)
- PFN1 (profilin 1)
- PPP3CA (protein phosphatase 3 catalytic subunit alpha)
- HNRNPA2B1 (heterogeneous nuclear ribonucleoprotein A2/B1)
- TOP2A (DNA topoisomerase II alpha)
- SLC38A2 (solute carrier family 38 member 2)
- PRKDC (protein kinase, DNA-activated, catalytic subunit)
- ITGB1 (integrin subunit beta 1)
- YBX1 (Y-box binding protein 1)
- RPLP0 (ribosomal protein lateral stalk subunit P0)
- HMGA1 (high mobility group AT-hook 1)
- EIF4A1 (eukaryotic translation initiation factor 4A1)
- PKM (pyruvate kinase M1/2)
- SEMA3C (semaphorin 3C)
- TPM3 (tropomyosin 3)
- ACTG1 (actin gamma 1)
- TMEM123 (transmembrane protein 123)
- ADGRG6 (adhesion G protein-coupled receptor G6)
- AP2B1 (adaptor related protein complex 2 subunit beta 1)
- NPM1 (nucleophosmin 1)
- USP3 (ubiquitin specific peptidase 3)
- VIM (vimentin)
- RPL8 (ribosomal protein L8)
- HSP90AB1 (heat shock protein 90 alpha family class B member 1)
- ASPH (aspartate beta-hydroxylase)
- EIF3H (eukaryotic translation initiation factor 3 subunit H)
- PTP4A1 (protein tyrosine phosphatase 4A1)
- RPL23 (ribosomal protein L23)
- CYRIB (CYFIP related Rac1 interactor B)
- ANXA2 (annexin A2)
- RAD21 (RAD21 cohesin complex component)
- NUCKS1 (nuclear casein kinase and cyclin dependent kinase substrate 1)
- RPS5 (ribosomal protein S5)
- TAGLN2 (transgelin 2)
- HMGB1 (high mobility group box 1)
- RPS4Y1 (ribosomal protein S4 Y-linked 1)
- ECT2 (epithelial cell transforming 2)
- CHN1 (chimerin 1)
- FGG (fibrinogen gamma chain)
- KHDC4 (KH domain containing 4, pre-mRNA splicing factor)
- YBX3 (Y-box binding protein 3)
- CYP1B1 (cytochrome P450 family 1 subfamily B member 1)
- MBNL1 (muscleblind like splicing regulator 1)
- ERBIN (erbb2 interacting protein)
- CRIM1 (cysteine rich transmembrane BMP regulator 1)
- ENAH (ENAH actin regulator)
- BICC1 (BicC family RNA binding protein 1)
- PDE4D (phosphodiesterase 4D)
- NCEH1 (neutral cholesterol ester hydrolase 1)
- RPS21 (ribosomal protein S21)
- RBM39 (RNA binding motif protein 39)
- ANKRD28 (ankyrin repeat domain 28)
- PDIA6 (protein disulfide isomerase family A member 6)
- VDAC1 (voltage dependent anion channel 1)
- RPS19 (ribosomal protein S19)
- ANLN (anillin, actin binding protein)
- ATP5F1B (ATP synthase F1 subunit beta)
- SERF2 (small EDRK-rich factor 2)
- MIS18BP1 (MIS18 binding protein 1)
- PFDN2 (prefoldin subunit 2)
- DYNC1H1 (dynein cytoplasmic 1 heavy chain 1)
- EDIL3 (EGF like and discoidin domains 3)
- RHOA (ras homolog family member A)
- RERE (arginine-glutamic acid dipeptide repeats)
- RHEB (Ras homolog, mTORC1 binding)
- CALR (calreticulin)
- TUBB (tubulin beta class I)
- PA2G4 (proliferation-associated 2G4)
- SEMA3A (semaphorin 3A)
- MYL12B (myosin light chain 12B)
- TPX2 (TPX2 microtubule nucleation factor)
- TNPO1 (transportin 1)
- BIRC3 (baculoviral IAP repeat containing 3)
- GNAI1 (G protein subunit alpha i1)
- RPL7 (ribosomal protein L7)
- FXR1 (FMR1 autosomal homolog 1)
- YWHAZ (tyrosine 3-monooxygenase/tryptophan 5-monooxygenase activation protein zeta)
- MAP1LC3B (microtubule associated protein 1 light chain 3 beta)
- WWOX (WW domain containing oxidoreductase)
- LDHB (lactate dehydrogenase B)
- PAWR (pro-apoptotic WT1 regulator)
- MORF4L1 (mortality factor 4 like 1)
- PDIA3 (protein disulfide isomerase family A member 3)
